# LJP005 MCF10A 24H-NU-7441-10

Organism: Homo sapiens
Source: Enrichr library LINCS L1000 Chem Pert
Set type: genes differentially expressed after treatment with a drug or compound
Resource: https://clue.io/

Up-regulated or higher (146):
ABCC3, ADIRF, ALDH2, ALDOC, ANKRD10, AP3D1, APOD, ASAH1, ASMTL, ASS1, ATP2B1, BBLN, BEX1, BNIP3L, BTG1, C14orf132, CAPN1, CCNG2, CFB, CFD, CLDN10, CLU, COL21A1, CPD, CPE,
CYFIP2, DAB2, DHCR24, DMBT1, DNAJC6, DSP, EFNA1, EHD3, FAM50A, FBLN1, FDFT1, FGG, FNBP1, FTH1, G6PD, GAA, GLRX, GM2A, GPR137B, GPX4, GRN, GSPT2, GSTM3, GSTZ1, H2AC25,
H2AC6, H2BC5, HLA-E, HOOK2, IDS, IDUA, IFI27, IFITM1, IRS2, JAG1, JAK1, KLHL24, KRT19, LAMP2, LDLR, LDOC1, LGALS3, LTBP1, LTBP3, LXN, MAGED1, MAP1B, METRN, MOAP1, MSMO1,
MUC1, MXD4, MXI1, NBPF10, NOL3, NPDC1, NR3C1, NRCAM, NRIP1, ORAI3, PAN2, PAPSS2, PCYOX1, PDE4DIP, PDZK1IP1, PEX11A, PGLS, PRAF2, PRKAR1A, PSAP, PTN, RAB5B, RARRES1, RASSF2, RPL31,
RPS4Y1, RRAGC, RSRP1, RTL8C, S100A4, SAT1, SC5D, SCD, SCNN1A, SCPEP1, SELENOP, SERPINA3, SFTPA2, SFTPB, SFTPC, SH3BGRL, SLC15A2, SLC16A6, SLC24A3, SLC34A2, SLC35E2B, SLC67A1, SLC6A8, SPATA20, SPINK2,
SPTSSA, SQLE, SQSTM1, SRPX, STXBP1, SULT1A1, SYT17, TCIM, TENT5A, TFPI, TFPI2, TM7SF2, TSC22D3, TXNIP, VAT1, VTCN1, WASHC4, WDR45, WSB1, YPEL5, ZKSCAN1

Down-regulated or lower (154):
ADRB2, ALDH1A3, ANP32B, ANP32E, ASF1B, ASPM, AURKA, BIRC5, BRCA1, BTG3, BUB1, CACYBP, CAVIN1, CCN1, CCNA2, CCNB2, CCND2, CCNF, CDC20, CDC25A, CDC6, CDC7, CDCA3, CDK1, CDK2,
CDKN2C, CDKN3, CENPA, CENPE, CENPF, CENPN, CENPU, CEP55, CHEK2, CKS1B, CSE1L, CSRP1, CXCL1, CXCL8, DBF4, DDX39A, DLGAP5, DNAJC9, DTL, ECT2, EMG1, EPCAM, ESPL1, EXO1, EXOSC8,
EZH2, FANCG, FANCI, FAS, FEN1, FOSL1, FOXM1, GAL, GALNT12, GBP1, GINS1, GINS2, GTSE1, HBEGF, HJURP, HMGB2, HMMR, HOXC6, IFRD2, IL1RN, ITGA6, ITGB1BP1, KIF11, KIF14, KIF15,
KIF18B, KIF20A, KIF23, LBR, LEF1, LMNB1, MAD2L1, MAPKAPK3, MCM10, MCM2, MCM3, MCM4, MCM5, MCM6, MELK, MKI67, MLLT11, MMP9, MYBL2, NAV3, NCAPG, NCAPG2, NCAPH, NDC80, NEK2,
NIBAN1, NUP107, PARP2, PBK, PCLAF, PDSS1, PHGDH, PIGB, PLAC8, PLK1, PLK4, POLE2, PRC1, PRIM1, PSAT1, PSPH, PTTG1, RACGAP1, RAD23B, RAD51AP1, RFC3, RFC4, RPN1, RRM1, RRM2,
SDC2, SERPINB2, SHCBP1, SKP2, SMC2, SMC4, SPATS2L, SPC25, SPDL1, STEAP1, STMN1, TACC3, TGFBI, THBS1, TMPO, TOP2A, TPX2, TRIP13, TTK, TUBB6, TYMS, UAP1, UBE2C, UCHL5, USP1,
VRK1, YKT6, ZWILCH, ZWINT
